Organism: Homo sapiens
Source: Harmonizome dataset CMAP Signatures of Differentially Expressed Genes for Small Molecules
Set type: small molecule perturbation
Association: gene-small molecule associations by differential expression of gene following small molecule perturbation
Measurement: gene expression by microarray

Increased expression (100):
ACOT11, ADAM22, AKAP5, ALDH1B1, ARHGAP33, ASIC3, BCL11B, BIN1, BMP6, BRF1, CAMSAP1, CCZ1, CD34, CDH19, CHRNB2, CLSTN3, CLUHP3, CPB2, CTC1, DCAF1, DMBT1, DOHH, DOK4, DPY19L1P1, DYM,
EDIL3, FASTKD4, FRS2, FUT7, GAS7, GFOD3P, GK2, GLP1R, GPLD1, HBS1L, HOXC11, IFT27, IGL, IL18R1, IL22, INO80D, INPP4A, IQCK, ITPKA, JHY, KLF12, LMX1B, LOX, MAGEA12, MAPK11,
MIER2, MMP3, MON2, MTRF1L, MYF5, NDNF, NF1, NOD1, NPAS3, NPC1, NPHS2, NR4A2, NRP2, NUDT18, OGFR, OR6A2, PGPEP1, PLEKHO1, PLK3, PPP4R4, PRKCA, PTCH1, RAG1, RHEB, RHOBTB3,
RPL35A, RREB1, SCARB1, SEMA6D, SH2D3A, SLC66A1, SNTB1, SOS2, SPRR1B, STRA6, SUGP1, TCP11L1, TLE4, TRA2A, TRIM29, TSC22D2, USP53, UTP14A, WDR4, WSB1, YIPF4, ZBTB20, ZNF639, ZNF688, ZSCAN18

Decreased expression (97):
TRPM4 ERN2 DSPP SLC9A2 RNF39 H2AC13 ACE ZNF408 TTLL7 RUSC2 FRMPD1 GRM4 ZNF667 CNN1 SNRPN PCDH12 TINAGL1 CORO1A ZNF480 LRRC61 HOXB9 SPATA7 MYO1D IFT140 HOOK1
CBX8 ONECUT2 MTSS2 MYO15A AP1G2 SLC67A1 MNT ANKRD2 CCDC106 SULT1B1 OR2F1 ABL2 IFIT3 SPTBN2 SCEL XYLT2 CBLIF CLDN1 MTCP1 CASP5 CAMKMT ROBO3 DRC4 SOX21 HIVEP3
PPL SLC9A3 DNM3 LIME1 TRMT9B GNL3LP1 ISYNA1 EBF2 ZFHX3 STEAP4 TMEM120B EXOC6B CFAP45 LY6D KPNA5 PLBD1 GSTA3 ARHGEF16 RAPSN CLTCL1 SLC12A8 VGLL3 TUBA3D PAIP2B C8A
NXPH4 HOXA4 TMPRSS4 ADAM2 MOCS3 MTA2 TLN1 KHDRBS2 PACS1 CD68 PRICKLE3 NDE1 LRRK1 NINJ1 OSBP2 SPATA1 TMEM121 ARHGAP22 PID1 KLF13 ZNF391 BMP15

Gene list: trichlormethiazide-4198
